# HLA-B

Organism: Homo sapiens
Source: Harmonizome dataset CM4AI KOLF21J CRISPRi Gene Perturbation Atlas
Set type: gene perturbation
Association: gene-gene perturbation associations by differential expression of gene A following perturbation of gene B
Measurement: gene expression by RNA-seq

major histocompatibility complex, class I, B. HLA-B belongs to the HLA class I heavy chain paralogues. This class I molecule is a heterodimer consisting of a heavy chain and a light chain (beta-2 microglobulin). The heavy chain is anchored in the membrane. Class I molecules play a central role in the immune system by presenting peptides derived from the endoplasmic reticulum lumen. They are expressed in nearly all cells. The heavy chain is approximately 45 kDa and its gene contains 8 exons. Exon 1 encodes the leader peptide, exon 2 and 3 encode the alpha1 and alpha2 domains, which both bind the peptide, exon 4 encodes the alpha3 domain, exon 5 encodes the transmembrane region and exons 6 and 7 encode the cytoplasmic tail. Polymorphisms within exon 2 and exon 3 are responsible for the peptide binding specificity of each class one molecule. Typing for these polymorphisms is routinely done for bone marrow and kidney transplantation. Hundreds of HLA-B alleles have been described. [provided by RefSeq, Jul 2008] (NCBI Entrez Gene Database, 3106)

Increased expression (209):
ALAS2, BRINP2, ABCG4, GPR20, SLC22A8, PAX5, FAM107A, GCKR, PLIN4, LIPH, TICAM1, UCN, ANO3, CXCR5, CLDN2, CLDN16, SMIM47, TMC8, NYX, GMNC, GNAT2, LINC02798, GPRASP3, KLK4, TPH1,
TMPRSS11F, NKAPL, SRL, LRRC66, PDILT, P2RY8, KBTBD13, DPF3, TREML4, OR2A25, DDX43, SLC6A1, SHE, ZNF648, SLC9C2, KCNRG, MID2, CD300A, GNAT3, HCST, TMEM100, PROB1, TRIM42, TNNI1, APLN,
SLC5A9, LOC390937, LOC124900192, ZAR1, MYZAP, PRRT4, PAPOLB, MIOX, WNT16, TSPAN1, IMPG1, GOLGA6L7, TLE7, SPMAP2L, SPMIP10, EPCIP, ZNF593OS, SMIM35, CFAP299, ITPRID1, DIPK2B, SYT15, LTB, PMP22, CFAP45,
IL6, CYP3A4, ANXA13, MAG, PCDHB10, DMP1, SVEP1, CREB3L3, LECT2, HAL, FGFBP2, IL7R, CLEC17A, CDK5R2, PIWIL3, RASAL3, EAPP, FOXD1, BHMT2, SIRPG, GOLGA8R, CERS3, SLC17A8, TIPRL, ERICH4,
CCL27, ZC3H12D, SMIM22, CD177, POU3F2, FUT3, LRCOL1, MT1M, FGF18, WFDC10A, SAP30BP, ITGB3, GCOM1, ASTL, UPK1B, CDRT15L2, PPP1R14D, PCDHGA3, DRD4, MAB21L1, CLEC4C, SVOP, CD52, SLC11A1, HKDC1,
OLFML1, HLA-DOB, SLC7A9, EPN3, HTR4, TAS2R19, VPREB3, ZPLD1, KCNA2, RAB6C, IL17B, MMP12, KIF19, NAT1, WNK4, ADCY4, SLC39A12, SP6, LOC105378220, STEAP4, GOLGA8J, OPALIN, PCDH20, RAMP3, NMBR,
PRH2, QRFP, UBXN10, GOLGA8K, CA5A, CYP3A43, TMPRSS12, ADAM29, PF4V1, POLR2J2, KCND3, ELF4, IAH1, CCDC57, F8A1, DPP8, RSAD1, RPL38, OR52E5, RCC1L, NAF1, MORC4, MPND, C21orf58, ARL6,
SPECC1, SAE1, TMEM47, MTREX, SPAG1, ATP1B1, ZCRB1, ERVK3-1, GTF2I, NXF1, ZNF180, CDK6, MAP2K5-DT, ESYT2, P4HA1, RHOQ, NKAPD1, RARG, ZNF620, CXCL3, CADM3, ARHGEF18, TMEM266, C6orf89, HPDL,
LRRC1, HTR1D, DRAM2, MBOAT7, PROCA1, ASCC2, YTHDF1, SNTG2, SLC19A3

Decreased expression (130):
HFE, BTN3A2, ARHGAP27, C3orf70, SGCZ, CD36, AKAP5, SERTAD2, TECTA, STAU1, CEACAM19, KPNA7, TULP2, CCDC80, SNX3, MYD88, KCNK12, PRELID1, WNT5B, TUBB1, MARCHF10, BORCS5, TMSB15C, ID4, IFT70B,
LIME1, MAP6D1, CDPF1, EIF6, ADCY1, BAZ2A, MRPS18A, CAMKK1, CUL4B, RPL10, LYN, TTLL2, PRH1-TAS2R14, ADH4, B3GNT9, TMEM272, GSG1, IFT70A, GNRH1, CA7, FOXN4, OR2A12, NR1I3, TMEM98, RNASE4,
MAP3K6, FAM186A, TSSK6, PLEKHD1, CX3CL1, C11orf52, ZNF780B, RAB36, TNC, UPP2, STAB2, IGSF6, EFCAB12, NLRC4, F5, SYNPO, TRAPPC11, SLC6A17, ADGRA2, AQP5, FAM222A, TIGD2, JSRP1, GALNT15, CYS1,
XPR1, PCDHAC1, GPNMB, LMX1B, ALDH1A3, WNT4, INTS3, ZNF837, ZNF543, ABHD14A, SLC5A2, ZNF473, RBM45, PLXDC1, IL6ST-DT, DPY30, CREB3L4, PABIR1, NHSL3, SYDE2, SLC38A9, PCBP1, PTRH1, FIGNL1, CDCA7,
SPAG7, SPPL2A, COMMD10, ZNF774, RBM22, CLIC4, H2AC4, ABCC8, DNAJB2, ZNF20, PYGO1, EMP3, MEX3B, TAF10, NOL10, C17orf67, IQCC, CRAMP1, PHKB, RCN2, CD79B, TMEM45A, HACD4, HNRNPA1L2, RELT,
GLIPR1L1, MRPL34, ZNF606, RDH12, DLEC1
